STAT6
Homo sapiens, Harmonizome dataset CM4AI KOLF21J CRISPRi Gene Perturbation Atlas

signal transducer and activator of transcription 6, interleukin-4 induced. The protein encoded by this gene is a member of the STAT family of transcription factors. In response to cytokines and growth factors, STAT family members are phosphorylated by the receptor associated kinases, and then form homo- or heterodimers that translocate to the cell nucleus where they act as transcription activators. This protein plays a central role in exerting IL4 mediated biological responses. It is found to induce the expression of BCL2L1/BCL-X(L), which is responsible for the anti-apoptotic activity of IL4. Knockout studies in mice suggested the roles of this gene in differentiation of T helper 2 (Th2) cells, expression of cell surface markers, and class switch of immunoglobulins. Alternative splicing results in multiple transcript variants.[provided by RefSeq, May 2010] (NCBI Entrez Gene Database, 6778)

Set type: gene perturbation
Association: gene-gene perturbation associations by differential expression of gene A following perturbation of gene B
Measurement: gene expression by RNA-seq

Increased expression (176):
CD28, GRIN3A, SLC22A7, PPP1R9B, MFAP5, CYP2F1, ITGB2, TMEM45B, CDCP2, C18orf63, ENTPD3, COL15A1, ZNF831, ADRA2A, CLRN2, CELA2A, LRRC63, LRRC32, ATP8B4, ARGFX, ARHGAP30, HILPDA, TCF19, BMF, FGF21,
FAM167A, COLEC10, MGAM2, MS4A4A, PRKCA, GPR52, FGL2, KLRK1, TRIM10, FOXA2, KRT20, RIMBP3B, GMNC, ARRDC5, TNFRSF9, CXCL1, AVPR2, NRROS, ANKRD34A, LYNX1, EML1, GJB5, TMEM191B, AIF1L, SLC25A45,
SIGLEC7, GSTM5, CD96, LURAP1L, ABCC12, FMO1, PAN2, CXCL13, PNLIPRP3, CC2D1A, PROP1, ST6GALNAC2, CLXN, SPMIP10, JAML, PCARE, CBY2, TMEM225B, ACP7, RHEX, H4C14, FCMR, HTR3E, OR7D2, CST11,
TARP, KLHL34, ATP13A5, NKX2-6, C1orf87, CLDN9, CLDN2, OR51B5, C1orf162, TLR5, SF3A2, GJD2, SAA4, ADIG, GPR132, LRRC71, LOC122455342, CLEC18A, CGB7, APOC2, TAF7L, HKDC1, WFDC5, IGFALS, POU1F1,
TAS2R50, NLRC3, EDN3, ERICH4, LRRC46, FNDC8, FNDC1, MAGEA2B, LRCOL1, AGXT2, COL17A1, PLA1A, SERPINB3, LDLRAD1, SH2D1B, TCAP, RGS8, LHX9, GSDMA, CTSW, TSPYL6, PDCD1LG2, ANKRD55, RBM24, TF,
TBX1, SVOP, SLC22A8, KCNC2, PRSS54, PLEKHH3, TMPRSS13, TAS2R10, BMP3, ATG4D, TGM4, HEPN1, CRYGA, IL37, CEACAM20, CHRDL2, NCS1, AGBL2, FAM9B, MISP, GRAPL, TRPM5, PRSS50, BABAM1, C3orf49,
PRR15L, PLGLB1, PSORS1C1, ROM1, PEX11B, TMEM86B, RERGL, GLT6D1, LARP7, ITIH2, RALB, C1orf216, ZNF681, INSL6, PATL2, SERPINE3, AP1M1, ERG28, BRPF3, SUMF2, NDN, DAPK3, ZNF592, PINLYP, LRRC49,
MRRF

Decreased expression (70):
- SPOCK1 (SPARC (osteonectin), cwcv and kazal like domains proteoglycan 1)
- TEC (tec protein tyrosine kinase)
- TRAF3IP2 (TRAF3 interacting protein 2)
- STRA6 (signaling receptor and transporter of retinol STRA6)
- CEACAM19 (CEA cell adhesion molecule 19)
- KCNJ10 (potassium inwardly rectifying channel subfamily J member 10)
- NTNG2 (netrin G2)
- EHD2 (EH domain containing 2)
- UGT1A8 (UDP glucuronosyltransferase family 1 member A8)
- MEI1 (meiotic double-stranded break formation protein 1)
- GABRA1 (gamma-aminobutyric acid type A receptor subunit alpha1)
- TRPV6 (transient receptor potential cation channel subfamily V member 6)
- PTGER3 (prostaglandin E receptor 3)
- KAT5 (lysine acetyltransferase 5)
- TPM3 (tropomyosin 3)
- PRR22 (proline rich 22)
- PNMA8C (PNMA family member 8C)
- KHDRBS1 (KH RNA binding domain containing, signal transduction associated 1)
- LOX (lysyl oxidase)
- LOC124904542 (uncharacterized LOC124904542)
- RAMACL (RNA guanine-7 methyltransferase activating subunit like)
- SMIM45 (small integral membrane protein 45)
- CLTRN (collectrin, amino acid transport regulator)
- MARF1 (meiosis regulator and mRNA stability factor 1)
- PLEKHA2 (pleckstrin homology domain containing A2)
- USP42 (ubiquitin specific peptidase 42)
- ADORA2A (adenosine A2a receptor)
- ALOX5 (arachidonate 5-lipoxygenase)
- ANAPC10 (anaphase promoting complex subunit 10)
- ROPN1 (rhophilin associated tail protein 1)
- FCGR2A (Fc gamma receptor IIa)
- OR2A5 (olfactory receptor family 2 subfamily A member 5)
- MOGAT3 (monoacylglycerol O-acyltransferase 3)
- MDM4 (MDM4 regulator of p53)
- GALNS (galactosamine (N-acetyl)-6-sulfatase)
- KCNJ14 (potassium inwardly rectifying channel subfamily J member 14)
- SYF2 (SYF2 pre-mRNA splicing factor)
- WNT4 (Wnt family member 4)
- TMIGD2 (transmembrane and immunoglobulin domain containing 2)
- SAFB (scaffold attachment factor B)
- CYP4X1 (cytochrome P450 family 4 subfamily X member 1)
- STAT6 (signal transducer and activator of transcription 6)
- RSAD2 (radical S-adenosyl methionine domain containing 2)
- SMIM17 (small integral membrane protein 17)
- CD80 (CD80 molecule)
- RGS19 (regulator of G protein signaling 19)
- ABHD8 (abhydrolase domain containing 8)
- CPLX1 (complexin 1)
- ATG4A (autophagy related 4A cysteine peptidase)
- STK33 (serine/threonine kinase 33)
- LYPLA1 (lysophospholipase 1)
- ZNF648 (zinc finger protein 648)
- CASK (calcium/calmodulin dependent serine protein kinase)
- TTC36 (tetratricopeptide repeat domain 36)
- SLC25A36 (solute carrier family 25 member 36)
- ZNF536 (zinc finger protein 536)
- KPTN (kaptin, actin binding protein)
- F8A1 (coagulation factor VIII associated 1)
- GPR27 (G protein-coupled receptor 27)
- ARK2N (arkadia (RNF111) N-terminal like PKA signaling regulator 2N)
- PCYOX1L (prenylcysteine oxidase 1 like)
- DORIP1 (dopamine receptor interacting protein 1)
- SEZ6L (seizure related 6 homolog like)
- VAT1L (vesicle amine transport 1 like)
- KLHL36 (kelch like family member 36)
- ODF2L (outer dense fiber of sperm tails 2 like)
- RBM17 (RNA binding motif protein 17)
- APOB (apolipoprotein B)
- NPIPA5 (nuclear pore complex interacting protein family member A5)
- CHL1 (cell adhesion molecule L1 like)
